# Erythromycin-1500 mg/kg in CMC-Rat-Liver-1d

Organism: Rattus norvegicus
Source: Enrichr library DrugMatrix
Set type: genes differentially expressed in rat or human cells and tissues after a compound
Resource: https://ntp.niehs.nih.gov/drugmatrix/

Up-regulated or higher (297):
Herpud1, Slco1a1, Hnrnpm, Macroh2a1, Ppp4r3a, Tsku, Depp1, Rpl35a, Pbld1, Sts, Sephs2, Cpped1, Retsat, Fmo5, Emc10, Pcbp1, Glul, Fth1, Cpn1, Oas1k, Fmo1, Bcap31, Hp, Rpsa, Sdc2,
Rfc1, Cyp3a18, Chpt1, Plin3, Cfi, Ahcy, Uox, Csad, Gchfr, Fetub, Hsd17b10, Ythdf3, Cldn3, Sorbs1, Irf7, Tcp1, Mphosph8, Slc38a2, Fabp7, Use1, Fcgrt, Os9, Atp6ap2, Psmb3, Vrk3,
Msmo1, Cyp3a23-3a1, Kti12, Upb1, Abcb11, Serpina3n, Tmed9, Ifrd1, Tmem183a, Prdx1, RGD1565157, Mpc1, Cmbl, Hprt1, Pkdcc, SULT1C1, As3mt, Tmem150a, CES5, Secisbp2l, Dpyd, Cyp1a2, Pgcka1, Ftcd, Ugp2,
Gabarap, Cyp8b1, Npm1, Ubl3, Apoc1, Ndfip1, Tm4sf4, Adtrp, Asgr2, G3bp2, Ran, Atp5mc2, Hspa8, Tmed2, Itih3, Hikeshi, C17h6orf62-ps1, Nit2, Sypl1, Serpina3m, Snrnp27, Cdo1, Commd5, Spag9, Pdia3,
Ankrd13c, Hexa, Gclm, Vdac3, Cd14, Tfam, Ube2b, A2m, Cox5a, Psmb7, Gck, Sdf4, Cyp3a9, Pnrc1, Slc10a1, Tram1, Fahd2a, Sat2, Crb3, Dcxr, C4bpb, F5, Dpp4, Zeb1, Enc1,
Slc27a2, G6pc1, Psma5, Tmt1a, Mal2, Glrx3, Btg2, Rnls, Psmc2, Cyp2c6, Gstm1, Rpl10, Ak3, Hsd17b2, RGD1564906, Erlin1, Swi5, Ebpl, Slc22a1, Pck1, Ltap1, Maob, Rbp1, Nr1h4, Lgals8,
Hspb8, Akap4, Ndel1, Nlgn2, Mtarc2, Echdc2, Dnase1l3, Rnaset2, Nme3, Itih4, Serpina7, Cpb2, Snrpel1, Lactb2, Nfe2l2, Nipsnap3a, LOC120101643, Pts, Cyp7a1, Sparc, Ece1, Rack1, Irf2bpl, Ces1c, Sds,
Tmem256, Crot, Stradb, C2, Gdf15, Selenof, Ammecr1l, Rbis, Prelid1, Pdlim1, Bri3, Cltc, Rnf139, Net1, Krcc1, Ugt2b15, Klkb1, Sc5d, Mgmt, Nr0b2, Apcs, Cr1l, Pacc1, Idi1, Rab11a,
Apoe, Sod1, Tprg1l, Rbm39, Zfp36, Apoa5, Icam1, Slc19a2, Vmp1, Tgm2, Minpp1, Rida, Tpt1, Tat, Pgrmc1, Tm9sf2, Ap2m1, Nit1, Cept1, Dsp, Emc3, Retreg1, Sult2a1, Acsl4, Lrpprc,
Id2, Klf6, Atp6v0b, Pef1, Pon2, Ndufb7, Ppfibp1, Ctsl, Psmb4, Rps17, Myh9, Ip6k1, Serpina10, Psma2, Akr1c14, Azgp1, Lamp1, Cd63, Rpl23, Abcc2, Tgoln2, Uap1l1, Acaa1b, Cyb5a, Atf3,
Hnrnpk, Tmem223, Ephx1, Dram2, Mbl1, Lyve1, Ace, Cyp2e1, Asgr1, Nlrp6, Cdv3l1, Pdia4, Psme1, Prps1, Insig2, Lipc, Lamp2, Ang, Npc2, Serpina11, Sub1, Papolb, Churc1, Ostf1, Acox1,
Spp2, Snrnp25, Gsta2, Stbd1, Aox1, Pdia5, Ces1e, Jtb, Cdh17, Chmp5, Marchf6, Acsm2, Cisd1, Apoa2, Rps8, Ugdh, UGT1A6, Selenow, Rab29, Rheb, Plg, Gnpnat1

Down-regulated or lower (303):
Rpl12, Pgap6, Cycs, Csrp1, Ssr2, Baat, Ldha, Bckdhb, Mrpl32, Stard7, Mif, Prph, Phlda3, Ivd, Acad8, Dpys, Sigmar1, Uqcc2, Gcgr, Gfm1, Pc, Uso1, Ldhal1, Clpx, Mdh2,
Rpl32, C18h18orf32, Tmem176a, S100a16, Atp5f1d, Pyroxd2, Psma4, Ndufb11, Acadm, Mrpl30, Canx, Ltbp4, RGD1561181, Popdc2, Kcna2, Pdk1, Smpd1, Ehhadh, Dctpp1, Eif2s1, Dhrs1, Apoa1, Tacr1, Arhgef19, Hoga1,
Atp5po, Pemt, Fgb, Mrpl16, Ttc1, Dnajc15, Mrps16, Srd5a1, Fads2, Creld2, Scp2, Ccdc126, Pon1, Ccl6, Slc34a2, Rps6, Gls2, Serp1, Phb2, Slc37a4, Cyp2f4, Nrep, Pcca, Eef1b2, Rpl39,
Rps20, Ndufa5, Adhfe1, Cideb, Rpl10a, Nsdhl, Adora3, Gc, Cp, Cyp51, Otc, Shmt2, Copb2, Ssx2ip, Mcee, Pgk1, Trir, Mpnd, Pmpca, Acat1, Aadat, Gstt3, Sdf2l1, Nipsnap1, Gars1,
Pecr, Mrpl28, Atp5mc1, Gbe1, Napa, Adipor2, Mrps30, Ddx1, Cxcl12, Cnot8, Mrps7, Fbxw5, Echs1, Sert1, Macrod1, Puf60, Khk, Eci3, Mrpl42, Msrb1, Serpina3c, Stac3, Chst10, Mrps9, Sult1e1,
Mrps35, Urah, Hmga2, Fasn, Kgd4, Tubb4b, Gnb1, Pfkfb1, Ldhd, Prodh2, Ethe1, Comt, Clp1, Psmd3, Fabp1, Psmb10, Mtarc1, Cope, Gsta3, Pfdn1, Pole4, Pklr, Arap1, Atp5f1c, Sdhb,
Sf3b2, Ubqln1, Akr1d1, Rps15, Pigr, Hao2, Mgat3, Mrps24, Ebp, P4hb, Rbbp7, Haao, Glod5, Psph, Immt, Samm50, RGD1563521, Hspe1, RT1-Da, Uqcrc2, Hrg, Cavin3, Slc22a18, Nptxr, Slc22a7,
Tmpo, Apoo, Eif5, Abat, Cpq, Vps51, Bsg, C5l1, Vtn, Lman1, C9, Adh1c, Aifm1, LOC100125365, Grpel1, Dexi, Hal, Acadvl, Sumo3, Clu, C3, St3gal6, Atp5pb, Lrp1, Mtch2,
Osgin1, Atp5f1a, Fkbp11, Ubl4a, Gnmt, Mrps23, Me1, Rnf19a, RGD1565889, Grhpr, HSD3B, Slc25a25, Stmn1, Cth, Hsd17b6, Rps19, Inhbe, Manf, Sec11a, Atp5mc3, Pah, Txn1, Ndufs7, Lias, Smim14,
Ssna1, Lage3, Taldo1, C1qbp, Pkig, Gda, Igfbp3, Cib2, Copz1, Fads1, Gldc, Tnfrsf9, Abcc6, G0s2, Lcat, Ppp1r3c, Pxmp2, Aadac, Glyatl2, Cd74, Psmb9, Pmvk, Selenop, Rarres2, Tsc22d1,
Cyp2c22, Rps3a, Rab5if, Mrpl9, Acads, Hspa5, Rdh11, Slc25a10, Rab38, Acadl, Mrps14, Cd1d1, Ndufb8, Aldh3a2, Pitpnb, Ca3, Hadh, Naxe, C13h1orf115, Tmed7, LOC690768, Mst1, Ppa1, Psme2, Gadd45gip1,
Eef2, Slc25a30, Bkgd, Col4a1, Calm3, Rps11, RGD1309362, Ppif, Yipf1, Cyp2c11, Mgst1, Slc39a4, Acsl1, Ibsp, Pccb, Cops9, Rnf10, Map2k5, Tuba1b, Trap1, Ctsh, Nedd8, Ndufb5, Snw1, Isca2,
Gne, Akr1a1, Acly
